Organism: Homo sapiens
Source: ChEA3 benchmark signatures
Content: genes that go down after a single transcription factor is knocked out, knocked down or overexpressed (GEO study)

Genes (291):
ACLY, AHSP, AIDA, ALG5, AMMECR1, AMZ2, ANK1, ARL4A, ARL6IP1, ARMC8, ARPC3, ASF1A, ASMTL, ASNS, ATF1, ATF4, ATP1A1, ATP6V1A, ATXN10, AURKA, BBC3, BEX3, BLVRB, C1D, CA8,
CAPRIN2, CAPZA2, CAT, CCDC28A, CCDC47, CCND3, CCNI, CD47, CDH1, CDK1, CEBPB, CENPU, CHMP2B, CHPT1, CIT, CMAS, COPS3, COPS5, COX17, CPOX, CROCCP2, CYC1, DCAF6, DDIT4, DDX1,
DDX5, DHFR, DHX15, DLEU1, DLGAP5, DNAJA1, DNAJC9, DNMT1, DPM1, DPY30, DRAM1, DTL, DUSP1, DUT, EBNA1BP2, EEF1B2, EIF1AY, EIF3A, EIF4A1, EIF4A2, EIF4A3, EIF4H, ELOVL5, ENO1, EPCAM,
ERMAP, FADS1, FADS2, FAM117A, FBXO7, FECH, FHL2, G3BP1, GABARAPL2, GADD45A, GAPDH, GARS1, GDF15, GFI1B, GLRX, GLRX5, GMNN, GPS2, GSTO1, GTF2IP1, GYPA, GYPB, GYPC, H1-0, H2AZ1,
HAT1, HBA1, HBB, HBD, HBG2, HBS1L, HEBP1, HIRA, HLTF, HMBS, HNRNPA1, HNRNPA1P10, HNRNPH3, HSD17B12, HSP90AA1, HSPA8, IARS1, ID2, IFT25, ILF2, ITGB3BP, KAT2B, KCNH2, KIT, KLF1,
LAPTM5, LBH, LBR, LDHB, LGALS3, LIMS1, LRP10, LXN, MACROH2A1, MARCKSL1, MCM3, MCM6, MCM7, MED28, METAP1, METAP2, METTL9, MINPP1, MKNK2, MLH1, MMADHC, MMD, MPP1, MRPL19, MRPL58,
MRPS28, MTDH, MTR, MYC, MYL4, NARF, NDFIP1, NDUFA9, NFE2, NIPSNAP2, NPIPA1, NPIPB5, NUP37, OAT, PADI1, PCBP1, PCNA, PCNP, PDCD10, PFKM, PIM1, PKD1P1, PLEK2, PNP, POLE2,
PPA2, PPIP5K2, PRDX2, PRDX3, PRIM1, PSIP1, PSMA1, PSMA5, PSMA6, PSMB1, PSMB7, PSMC1, PSMC5, PSMC6, PSMD1, PSMD12, PSMD14, PSMD6, PSMG1, PTCD3, PTP4A2, RAB6B, RAC1, RAD23B, RAN,
RAP1A, RBX1, RDH11, REPIN1, RFC3, RFC4, RGCC, RHAG, RHCE, RHD, RPA1, RPIA, RPL10A, RPS3, RPS5, RSL24D1, RTN4, S100A4, S100A6, SAE1, SCD, SEC14L2, SELENOF, SERINC1, SERP1,
SFPQ, SHCBP1, SKIC8, SLBP, SLC25A37, SLC25A5, SLC30A9, SLC43A3, SLC4A1, SLC6A8, SLC7A5, SLTM, SMC4, SNCA, SNRPC, SPCS2P4, SPINT2, SREBF1, SRP9, SRSF2, STAM, SUMO3, SUZ12, TACC1, TARS1,
TBPL1, TCEA1, TFDP1, TFRC, TIMCC, TIMM17A, TM2D3, TM9SF3, TMBIM1, TMEM14B, TMSB4X, TOP2A, TP53BP2, TRAK2, TRIB3, TSPAN13, TUBA4A, TUBB, TUBB2B, TUBB3, TUBB4B, TXNDC9, TXNL1, UBA2, UBAC1,
UBB, UBC, UBE2D3, UROD, UROS, UTP14C, VBP1, WASF1, XBP1, XK, XRCC5, YBX1, YME1L1, YWHAB, ZNF148, ZNF706

Experiment: ZNF148 KD HUMAN GSE31092 CREEDSID GENE 2162 DOWN
